# Lawsone

Organism: Homo sapiens
Source: Enrichr library LINCS L1000 Chem Pert Consensus Sigs
Set type: genes differentially expressed after treatment with a drug or compound
Resource: https://maayanlab.cloud/sigcom-lincs/#/Download

Up-regulated or higher (248):
ABCC1, ABCC3, ACAT2, ADAM12, ADGRG2, ADH1C, ADH5, ADIRF, AEBP1, AGL, AHR, AK1, AKAP12, AKAP9, AKR1C1, AKR1C2, AKR1C3, ALDH1A1, ALDH1A3, ALDH3A1, ALDH5A1, ANG, ANPEP, ANXA4, AQP9,
ASPN, ASS1, ATP8B1, BBOF1, C1R, C1S, C2CD2, CA12, CA2, CAPRIN2, CAVIN3, CBR3, CCT2, CD14, CD163, CD248, CDC14B, CEACAM5, CEACAM6, CEACAM7, CES1, CFB, CFH, CHMP4A, CHORDC1,
CHST12, CLCA1, COG2, COL6A2, COMP, COPZ2, COX7A1, CREB3L1, CRIP1, CSAD, CTSK, CXCL12, CXCL8, CYP4B1, DBN1, DIPK1A, DNAJB6, DNAJC7, ECM1, EHD3, EMP1, EMP3, EXT1, EYA2, EZR,
F12, F2RL1, FABP4, FABP5, FABP6, FAP, FAR2, FBLN1, FBXL2, FBXW12, FCGBP, FEZ1, FGFBP1, FGFR3, FMO2, FOSL1, FPGS, FSCN1, FXYD5, FZD2, G0S2, GALNT6, GAS6, GCLC, GLB1L,
GPX1, GPX2, GRWD1, GTPBP8, HCLS1, HMGN3, HMOX1, HNRNPL, HSPA12A, HSPA6, HSPH1, ICAM1, IFI27, IFI30, IFITM1, IFT88, IGFBP6, ISYNA1, ITGBL1, KCND3, KDSR, KLF2, KLF7, KRT13, KRT19,
LCN2, LOX, LOXL2, LPAR1, LRP1, LRRC49, LTBP2, LXN, LYZ, LZTFL1, MAB21L1, MAGEA3, MAPK13, MARCKS, MAT2A, MDFIC, MDK, MECOM, MFAP5, MLF1, MLH3, MMD, MME, MMP9, MNAT1,
MOK, MSLN, MTCL1, MUC2, MUC4, NETO2, NKX3-1, NMRK1, NOP16, NOTCH2NLA, NPIPB3, NPRL2, NQO1, NYNRIN, OLFM4, OXA1L, PCOLCE, PDE4A, PDGFD, PDZD2, PENK, PIP, PLA2G2A, PLBD1, PLEK2,
PLEKHJ1, PLN, PLXNA1, PMM2, POLE2, POLR2I, POSTN, PRF1, PRKCQ, PRPF4, PRR11, PTGIS, PXMP2, PYCARD, RARRES1, RARRES2, REG1A, RELN, ROBO1, S100A8, S100A9, SCAND1, SCGB2A1, SELENBP1, SEMA3C,
SERPINF1, SGK1, SLC17A9, SLC6A8, SLC7A11, SLIT3, SMAD7, SMYD2, SOD2, SPATS2, SPATS2L, ST6GALNAC2, STAB1, STATH, STC2, STEAP1, STEAP3, STK10, SULF1, SUPV3L1, SV2C, SVEP1, SYBU, SYT1, TCIRG1,
TCN1, THBS2, TIMP3, TMEM204, TNFAIP3, TPM2, TRAF5, TRIB3, TRIM16, TYROBP, UCHL1, UGDH, UQCC1, USP7, VPS37B, WFDC2, XYLT1, ZBTB20, ZNF160, ZNF423, ZNF652, ZNF721, ZSCAN18

Down-regulated or lower (242):
RAB25, APOD, PAEP, CLDN3, ADCY2, SCEL, HOMER1, YES1, TENT5A, TNFSF10, CRYBG1, SSR4, CAMK2N1, FOXO1, ZDHHC6, TMEM158, CD46, MXI1, FBP1, LAMP2, ENPP4, CST6, RAP2A, GABRP, SLC6A14,
LRIG1, DTX4, SEMA4D, APOC3, TXNIP, MSMO1, IKZF1, AZU1, CSGALNACT1, ATP6V1H, NAV2, ACSL1, CREB3L2, CD55, SORD, CEACAM1, RGS10, TPD52, MT1G, ALOX15B, NPC2, LCP1, TMX4, CLIC3, TRPS1,
SH3YL1, ABCG1, HS3ST1, TMEM123, IDI1, NFATC3, PBX3, FARP1, NTRK2, SCN3A, IGFBP5, IGFBP1, ATXN7, EGR3, IRS2, EAF2, CCNG2, LIMCH1, GNS, MGP, ERAP2, UCP2, E2F2, ELF1, GPX3,
SDC2, NID1, MT1H, FNDC3B, TM4SF4, HSPB8, RASA4, PLOD2, PSAP, LY75, AFP, PDIA6, TSC22D1, SPINK1, SFTPA2, ELANE, HTATIP2, CALR, DNAJA3, PEG3, RNASE2, TLR4, DEGS1, TM7SF2, CCNI,
KLK5, ARG2, SIDT2, SOBP, PEG10, SCRIB, COL4A5, ACTB, NCAM1, SPOCK1, CTSH, GREB1, BMP2, ASCL1, VLDLR, MANSC1, SPTSSA, TSPAN8, FGG, KIF14, IER2, P4HB, IPO7, HEPH, KCNN2,
CPD, ENOPH1, GNG12, BASP1, MAN2A1, CPS1, FGB, SMCO4, NFIB, RNASE3, S100A6, MRPS16, EPHA3, PUF60, SERPINI1, NKX2-1, PRTN3, SULT1C2, TMPRSS2, DLK1, DNAJC12, CDC25B, ARL5A, RAB2A, CITED1,
PTN, CALCA, CNIH4, PLSCR3, MTUS1, GPAA1, GGCT, AKR7A2, TBL1X, MAGT1, ATP6AP2, LSM5, ALB, LMO3, IPO13, PAPSS1, RUBCNL, PRG2, DSP, SC5D, SGMS1, EDNRB, MT1HL1, IL33, SFTPB,
DHCR7, RPN2, CLTA, ARHGDIB, MS4A3, ZBTB16, SFRP1, SNX10, APLP2, IGSF1, NPY, DIRAS3, LBH, LAMP1, STAR, IRF8, SERPINB9, PFKP, EFHD1, PMEL, IMPA2, PCSK1, CDC50A, HNMT, TAOK3,
ALDOC, NPTN, PELI1, CTSG, SERPINA1, AMIGO2, KRT7, DHCR24, KLK2, ALOX5AP, TACSTD2, CLIC4, GDF15, LYST, TNC, DPP4, MMP7, HAL, NDRG1, MRPL33, TKTL1, TIMM9, PEBP1, IGSF3, TM4SF1,
CTSV, MALL, CDH1, TLE4, CREG1, CDSN, PPL, SCPEP1, F5, BHLHE41, RAB11FIP1, CLDN4, PLEKHB1, SHROOM2, LDOC1, IL13RA2, MYBPC1
